geldanamycin
Homo sapiens, DSigDB

Evidence: expression signature from Connectivity Map microarrays

Down in HL60 cells (54):
- ADRB2 (adrenoceptor beta 2)
- AK2 (adenylate kinase 2)
- AKAP1 (A-kinase anchoring protein 1)
- BATF3 (basic leucine zipper ATF-like transcription factor 3)
- BYSL (bystin like)
- CCDC85B (coiled-coil domain containing 85B)
- CCDC86 (coiled-coil domain containing 86)
- CCND2 (cyclin D2)
- CDC42EP3 (CDC42 effector protein 3)
- CHAC1 (ChaC glutathione specific gamma-glutamylcyclotransferase 1)
- CHST12 (carbohydrate sulfotransferase 12)
- CYP1B1 (cytochrome P450 family 1 subfamily B member 1)
- DLEU1 (deleted in lymphocytic leukemia 1)
- DLX2 (distal-less homeobox 2)
- ENDOG (endonuclease G)
- KIF21B (kinesin family member 21B)
- LOC101060521
- MAT2A (methionine adenosyltransferase 2A)
- MMACHC (metabolism of cobalamin associated C)
- MYC (MYC proto-oncogene, bHLH transcription factor)
- NOP16 (NOP16 nucleolar protein)
- NUFIP1 (nuclear FMR1 interacting protein 1)
- NXT1 (nuclear transport factor 2 like export factor 1)
- PNO1 (partner of NOB1 homolog)
- POLR1G (RNA polymerase I subunit G)
- POLR3E (RNA polymerase III subunit E)
- PRDM13 (PR/SET domain 13)
- PTGER2 (prostaglandin E receptor 2)
- PUS1 (pseudouridine synthase 1)
- PUS7 (pseudouridine synthase 7)
- RASGRP2 (RAS guanyl releasing protein 2)
- RCL1 (RNA terminal phosphate cyclase like 1)
- RGS16 (regulator of G protein signaling 16)
- RIOX2 (ribosomal oxygenase 2)
- RRP12 (ribosomal RNA processing 12 homolog)
- RRP9 (ribosomal RNA processing 9, U3 small nucleolar RNA binding protein)
- RRS1 (regulator of ribosome synthesis 1)
- RXYLT1 (ribitol xylosyltransferase 1)
- SLC16A1 (solute carrier family 16 member 1)
- SLC1A5 (solute carrier family 1 member 5)
- SLC25A32 (solute carrier family 25 member 32)
- SLC39A4 (solute carrier family 39 member 4)
- SLC7A11 (solute carrier family 7 member 11)
- STC2 (stanniocalcin 2)
- TERT (telomerase reverse transcriptase)
- TNF (tumor necrosis factor)
- TNFRSF21 (TNF receptor superfamily member 21)
- TSEN2 (tRNA splicing endonuclease subunit 2)
- TWNK (twinkle mtDNA helicase)
- UBIAD1 (UbiA prenyltransferase domain containing 1)
- UNG (uracil DNA glycosylase)
- URB2 (URB2 ribosome biogenesis homolog)
- UTP25 (UTP25 small subunit processome component)
- ZNF593 (zinc finger protein 593)

Up in HL60 cells (80):
MS4A6A HSPA1A SLC5A3 MIR3652 CLK1 BAG3 DUSP4 IL10RA HIBCH PPID HSPA5 CAP2 KYNU PIR P4HA2 HSP90AB1 HNRNPD CFLAR DNAJB4 ST13 PLSCR1 THBS1 CASP1 HSPA4L BST2
PRKACB FCGR2A PHTF1 ABHD3 PLOD1 TFEC RGS2 HSP90AA1 SPATS2L FCGR2C SNORD14D CCNG2 CREM HSPA4 AHSA1 CRELD2 ENGASE GTF3C3 FKBP4 SNAP23 STIP1 ANXA1 SERPINH1 FAM13A OGA
SEL1L SLC15A2 ZSCAN26 CRYZ DNAJB6 TMEM135 PCBD1 MBNL2 NR4A2 HYOU1 HSPA8 HSPB1 AREG PDIA4 DNAJA1 ANXA6 HSP90B1 SPAG5 CHORDC1 HSPA1B HSPH1 SNORD14C MBOAT7 DNAJB1 NR4A3
CACYBP SEC24D COL4A2 TMEM50B PDE4B

Down in MCF7 cells (34):
- ACKR3 (atypical chemokine receptor 3)
- AREG (amphiregulin)
- BCL3 (BCL3 transcription coactivator)
- CCNE2 (cyclin E2)
- CYP1A1 (cytochrome P450 family 1 subfamily A member 1)
- CYP1B1 (cytochrome P450 family 1 subfamily B member 1)
- EGR3 (early growth response 3)
- ELL3 (elongation factor for RNA polymerase II 3)
- HES1 (hes family bHLH transcription factor 1)
- ID1 (inhibitor of DNA binding 1)
- IER2 (immediate early response 2)
- JUN (Jun proto-oncogene, AP-1 transcription factor subunit)
- JUNB (JunB proto-oncogene, AP-1 transcription factor subunit)
- KLF10 (KLF transcription factor 10)
- MYB (MYB proto-oncogene, transcription factor)
- MYC (MYC proto-oncogene, bHLH transcription factor)
- NFKBIA (NFKB inhibitor alpha)
- NRIP1 (nuclear receptor interacting protein 1)
- P2RY2 (purinergic receptor P2Y2)
- PMS1 (PMS1 homolog 1, mismatch repair system component)
- POLR1G (RNA polymerase I subunit G)
- PRKCD (protein kinase C delta)
- PUS1 (pseudouridine synthase 1)
- RARA (retinoic acid receptor alpha)
- RBM14 (RNA binding motif protein 14)
- RET (ret proto-oncogene)
- RGS16 (regulator of G protein signaling 16)
- SCO2 (synthesis of cytochrome C oxidase 2)
- SPATA2L (spermatogenesis associated 2 like)
- SYTL2 (synaptotagmin like 2)
- TFRC (transferrin receptor)
- TIPIN (TIMELESS interacting protein)
- ZFP36L1 (ZFP36 like 1 zinc finger CCCH-type)
- ZFP36L2 (ZFP36 like 2 zinc finger CCCH-type)

Up in MCF7 cells (95):
- ABHD4 (abhydrolase domain containing 4, N-acyl phospholipase B)
- ADCY7 (adenylate cyclase 7)
- ARFGAP3 (ARF GTPase activating protein 3)
- ARG2 (arginase 2)
- ARMCX3 (armadillo repeat containing X-linked 3)
- ATF2 (activating transcription factor 2)
- BAG2 (BAG cochaperone 2)
- CACYBP (calcyclin binding protein)
- CASP7 (caspase 7)
- CCNG2 (cyclin G2)
- CDK2AP2 (cyclin dependent kinase 2 associated protein 2)
- CHORDC1 (cysteine and histidine rich domain containing 1)
- CREB3L2 (cAMP responsive element binding protein 3 like 2)
- CREBZF (CREB/ATF bZIP transcription factor)
- CRELD2 (CRELD disulfide isomerase 2)
- CSRP2 (cysteine and glycine rich protein 2)
- DDIT3 (DNA damage inducible transcript 3)
- DDIT4 (DNA damage inducible transcript 4)
- DHRS2 (dehydrogenase/reductase 2)
- DIP2C (DIP2 acetate--CoA ligase C (putative))
- DNAJA1 (DnaJ heat shock protein family (Hsp40) member A1)
- DNAJB1 (DnaJ heat shock protein family (Hsp40) member B1)
- DNAJB4 (DnaJ heat shock protein family (Hsp40) member B4)
- DNAJB6 (DnaJ heat shock protein family (Hsp40) member B6)
- DNAJB9 (DnaJ heat shock protein family (Hsp40) member B9)
- DNAJC12 (DnaJ heat shock protein family (Hsp40) member C12)
- EDEM1 (ER degradation enhancing alpha-mannosidase like protein 1)
- EIF2AK3 (eukaryotic translation initiation factor 2 alpha kinase 3)
- FGFR2 (fibroblast growth factor receptor 2)
- FKBP14 (FKBP prolyl isomerase 14)
- FNDC3A (fibronectin type III domain containing 3A)
- FNDC3B (fibronectin type III domain containing 3B)
- FXR1 (FMR1 autosomal homolog 1)
- GFPT1 (glutamine--fructose-6-phosphate transaminase 1)
- GLRX (glutaredoxin)
- HERPUD1 (homocysteine inducible ER protein with ubiquitin like domain 1)
- HIKESHI (heat shock protein nuclear import factor hikeshi)
- HMGCR (3-hydroxy-3-methylglutaryl-CoA reductase)
- HMGCS1 (3-hydroxy-3-methylglutaryl-CoA synthase 1)
- HMOX1 (heme oxygenase 1)
- HSD17B7 (hydroxysteroid 17-beta dehydrogenase 7)
- HSP90AA1 (heat shock protein 90 alpha family class A member 1)
- HSP90B1 (heat shock protein 90 beta family member 1)
- HSPA13 (heat shock protein family A (Hsp70) member 13)
- HSPA1A (heat shock protein family A (Hsp70) member 1A)
- HSPA1B (heat shock protein family A (Hsp70) member 1B)
- HSPA4L (heat shock protein family A (Hsp70) member 4 like)
- HSPA5 (heat shock protein family A (Hsp70) member 5)
- HSPA6 (heat shock protein family A (Hsp70) member 6)
- HSPH1 (heat shock protein family H (Hsp110) member 1)
- HYOU1 (hypoxia up-regulated 1)
- LRIF1 (ligand dependent nuclear receptor interacting factor 1)
- LZTFL1 (leucine zipper transcription factor like 1)
- MAGT1 (magnesium transporter 1)
- MANF (mesencephalic astrocyte derived neurotrophic factor)
- MBNL2 (muscleblind like splicing regulator 2)
- ME1 (malic enzyme 1)
- MIR3652 (microRNA 3652)
- MKNK2 (MAPK interacting serine/threonine kinase 2)
- MLLT11 (MLLT11 transcription factor 7 cofactor)
- NAP1L2 (nucleosome assembly protein 1 like 2)
- NUCB2 (nucleobindin 2)
- P4HA2 (prolyl 4-hydroxylase subunit alpha 2)
- PDIA4 (protein disulfide isomerase family A member 4)
- PGM3 (phosphoglucomutase 3)
- PJA2 (praja ring finger ubiquitin ligase 2)
- PPID (peptidylprolyl isomerase D)
- PRSS16 (serine protease 16)
- RCAN1 (regulator of calcineurin 1)
- RGS2 (regulator of G protein signaling 2)
- RNASE4 (ribonuclease A family member 4)
- SDF2L1 (stromal cell derived factor 2 like 1)
- SEC24D (SEC24 homolog D, COPII component)
- SEL1L (SEL1L adaptor subunit of SYVN1 ubiquitin ligase)
- SERP1 (stress associated endoplasmic reticulum protein 1)
- SERPINH1 (serpin family H member 1)
- SH3BGR (SH3 domain binding glutamate rich protein)
- SLC1A4 (solute carrier family 1 member 4)
- SLC33A1 (solute carrier family 33 member 1)
- SLC5A3 (solute carrier family 5 member 3)
- SLC7A11 (solute carrier family 7 member 11)
- STIP1 (stress induced phosphoprotein 1)
- TES (testin LIM domain protein)
- TMED5 (transmembrane p24 trafficking protein 5)
- TMED7 (transmembrane p24 trafficking protein 7)
- TMED7-TICAM2 (TMED7-TICAM2 readthrough)
- TMEM135 (transmembrane protein 135)
- TMEM41B (transmembrane protein 41B)
- TMEM50B (transmembrane protein 50B)
- TSPYL2 (TSPY like 2)
- TSPYL4 (TSPY like 4)
- ULBP2 (UL16 binding protein 2)
- WIPI1 (WD repeat domain, phosphoinositide interacting 1)
- ZNF165 (zinc finger protein 165)
- ZNF227 (zinc finger protein 227)

Down in PC3 cells (7):
CCNE2, CYP1B1, DTL, E2F8, EXO1, MCM10, RAD51

Up in PC3 cells (46):
ABI3BP, AGR2, AHSA1, C8orf44-SGK3, CACYBP, CCN2, CD55, CDH15, CHORDC1, CRELD2, CTH, DNAJA1, DNAJB1, DNAJB4, DNAJB6, DNAJC3, DUSP1, HERPUD1, HSP90B1, HSPA1A, HSPA1B, HSPA4L, HSPA5, HSPA6, HSPB1,
HSPB8, HSPH1, HYOU1, IL7R, MANF, MIR3652, NACA, NNMT, OXTR, P4HA2, PDIA4, PDZD2, PTHLH, SDF2L1, SEL1L, SERPINH1, SGK3, SLC7A11, TGFB2, TMEM135, TMEM50B
